Organism: Homo sapiens
Source: Harmonizome dataset LINCS L1000 CMAP Signatures of Differentially Expressed Genes for Small Molecules
Set type: small molecule perturbation
Association: gene-small molecule associations by differential expression of gene following small molecule perturbation
Measurement: gene expression by L1000 assay

Increased expression (20):
1060P11.3, ALOX5, BASP1, CA2, CD36, CDKN1C, COL4A5, DAPK1, GRB10, GUSBP3, IGFBP3, IMPA2, MARCKS, PRKCD, RALB, RXRA, SELENOP, SELL, TNIK, XIST

Decreased expression (27):
- PAK1IP1 (PAK1 interacting protein 1)
- SYBU (syntabulin)
- VTCN1 (V-set domain containing T cell activation inhibitor 1)
- STC1 (stanniocalcin 1)
- PPP2R3C (protein phosphatase 2 regulatory subunit B''gamma)
- CACNA2D2 (calcium voltage-gated channel auxiliary subunit alpha2delta 2)
- AKAP12 (A-kinase anchoring protein 12)
- LGALS3 (galectin 3)
- NT5E (5'-nucleotidase ecto)
- IGFBP7 (insulin like growth factor binding protein 7)
- MSMB (microseminoprotein beta)
- ADIRF (adipogenesis regulatory factor)
- IL1R1 (interleukin 1 receptor type 1)
- DPEP1 (dipeptidase 1)
- ALDH1A3 (aldehyde dehydrogenase 1 family member A3)
- HOMER2 (homer scaffold protein 2)
- CYBA (cytochrome b-245 alpha chain)
- GDF15 (growth differentiation factor 15)
- INPP4B (inositol polyphosphate-4-phosphatase type II B)
- RAP1GAP (RAP1 GTPase activating protein)
- G0S2 (G0/G1 switch 2)
- TSPAN8 (tetraspanin 8)
- SFN (stratifin)
- EMP1 (epithelial membrane protein 1)
- RHOBTB3 (Rho related BTB domain containing 3)
- CD38 (CD38 molecule)
- CPM (carboxypeptidase M)

Gene set: BRD-K89329876_-666_VCAP_24.0_h_40.0_um
